Vancomycin-160 mg/kg in Saline-Rat-Kidney-1d
Rattus norvegicus, Enrichr library DrugMatrix

Set type: genes differentially expressed in rat or human cells and tissues after a compound
Resource: https://ntp.niehs.nih.gov/drugmatrix/

Up-regulated or higher (327):
Aadat, Acaa2, Acadl, Acat1, Acly, Actl6a, Ahcy, Aif1, Alb, Aldh3a2, Anapc11, Ankrd13c, Anxa1, Apoa1, Apoa2, Apoa5, Apoc1, Apoe, Arl6, Arl6ip5, Atp5f1c, Atp5mc1, Atp5mc2, Atp5mf, Atp5po,
Atp6v0b, Atp6v1f, Atraid, B3galnt1, Babam2, Bbs2, Bckdhb, Bkgd, Bola1, Brk1, Brox, C18h18orf32, C1galt1c1, C1h11orf58, C3, C5h1orf174, C5h1orf210, Ca3, Calm2, Ccdc12, Ccdc126, Ccl6, Cct2, Cdc50a, Cdh1,
Cdk1, Cdo1, Cept1, Chchd3, Chrac1, Ciao2a, Ciao2b, Clns1a, Cltrn, Cmbl, Cnn3, Commd6, Cope, Cox14, Cox5a, Cox7b, Cpb2, Crb3, Cstb, Ctsl, Cyp2c22, Cyp2c6, Cyp3a18, Dcn, Defb1,
Dnaja2, Dnajc15, Dnajc24, Dnpep, Dph3, Dus1l, Dusp11, Echdc2, Eef1b2, Eif2s1, Eif2s2, Eif4a1, Eif5, Emb, Emc10, Enpep, Erlin1, Fabp1, Fahd2a, Fcgrt, Fetub, Fgf9, Flna, Fmc1, Fxyd2,
Gbe1, Gc, Gchfr, Gclm, Ggh, Glrx3, Gnmt, Gnpnat1, Gpx8, Grpel1, Gstm1, Gstp1, Hao2, Hccs, Hdip1, HIAT1, Hif1a, Hmgb1, Hnrnpm, Hp, Hprt1, Hrg, Hsd17b10, Hspa8, Hspe1,
Hypk, Inmt, Itih3, Itih4, Itm2c, Itpa, Kdelr2, Kgd4, Krcc1, Lactb2, Ldha, Ldhal1, Lgals1, LOC103690178, Lrpprc, Lrrc42, Lsm14a, Ltap1, Luc7l2, Lypla1, Lyz2, Macroh2a1, Mcrip2, Mdh2, Med21,
Memo1, Mgmt, Mgp, Mgst1, Mif, Mmp14, Mpc1, Mrpl16, Mrpl28, Mrpl32, Mrpl41, Mrpl53, Mrpl9, Mrps23, Mrps33, Mrps7, Msrb1, Mtx2, Naxd, Naxe, Ncbp1, Ndfip1, Ndufa10l1, Ndufa3, Ndufa5,
Ndufb11, Ndufb8, Ndufs2, Nedd8, Nfe2l2, Nifk, Nme2, Nrep, Nubp1, Odc1, Pacc1, Park7, Paxx, Pcolce, Pdcd2, Pdcd6ip, Pdp1, Pef1, Pex39, Pfdn1, Pfdn5, Pgcka1, Phb2, Pmpca, Pnpt1,
Polr2f, Polr2g, Pon1, Pop5, Popdc2, Ppfia4, Ppp1r1a, Prdx1, Prdx2, Psma2, Psma5, Psma6, Psmb10, Psmb3, Psmb4, Psmb7, Psmc2, Psme1, Rab11a, Rab5if, Ran, Rarres2, Rbbp7, Rbis, Rbp1,
RGD1565157, Rhoc, Rnase4, Rnaset2, Rpl10, Rpl13a, Rpl23, Rpl32, Rpl35a, Rpl39, Rpl6, Rps10, Rps15, Rps17, Rps19, Rps3a, Rps6, Rps7-ps20, Rps8, Rpsa, Rsl1d1, RT1-DMb, Rtcb, S100a16, S100a4,
Sar1b, Scoc, Selenof, Selenoh, Selenow, Sephs2, Serpina10, Serpina3c, Serpina3m, Serpina3n, Sertad1, Skic8, Slc25a4, Slc9a3, Slco1a8, Smad5, Smim7, Snrnp27, Snrpel1, Sod1, Ssc4d, Ssr2, St3gal6, Stmn1, Sub1,
Sult1e1, Taf11, Tagln, Tagln2, Tarbp2, Tbca, Tbce, Tceal9, Tfam, Tff3, Tgoln2, Timm10, Timm10b, Timm23, Tm9sf2, Tmed7, Tmem11, Tmem14c, Tmem208, Tmem223, Tmem256, Tmem50a, Tnfsf12, Tpd52l2, Trappc2,
Trpm7, Tspan12, Tuba1b, Txn1, Txndc12, Tyrobp, Uba2, Ube2e2, Ubl3, Ugp2, UGT1A6, Umod, Uqcc2, Uqcrc2, Uqcrh, Urod, Use1, Usp3, Vps29, Vtn, Washc3, Wfdc2, Wtap, Yipf1, Yrdc,
Zc3h15-ps3, Zfand6

Down-regulated or lower (273):
Abcc4, Abhd14b, Abhd17c, Acox1, Acp5, Acsm2, Acta2, Acy1, Adh1c, Agxt2, Ak3, Akr1a1, Akr7a3, Akt1, Anapc5, Apcs, Arl2bp, Atp1b1, Atp2b1, Atp5f1d, Atp5mc3, Atp6ap2, Atp6v1a, Atp6v1c1, Atrnl1,
Bckdk, Brd2, Bri3, Bsg, Btbd2, C13h1orf115, C1qbp, Calm3, Camk2n1, Cbs, Cbx6, Ccdc47, Ccni, Cd63, Cd74, Cdc42, Ces1c, Cfl1, Ciapin1, Cisd1, Clp1, Clpx, Cnpy3, Coa5, Copb2,
Coprs, Copz1, Coq9, Cotl1, Crat, Crtap, Cryab, Crym, Cryz, Csde1, Ctbp1, Ctdsp1, Cubn, Cux1-ps1, Cxxc5, Cyb5a, Cycs, Cyp2e1, Cyp4a8, Ddc, Ddx6, Degs1, Dennd5a, Dgkg, Dio1,
Dpp4, Dpp7, Dpys, Dusp3, Echs1, Eef2, Egf, Eif4g2, Eif5b-ps1, Entpd4, Epcam, Eps8, Erp29, Esd, Espn, Ethe1, Etnk1, Fbp1, Fbxw11, Fmo1, Fth1, G6pc1, Gadd45a, Gars1, Gatm,
Gclc, Gda, Glb1, Gnb1, Gpx3, Grhpr, Gstt3, Guk1, Haao, Hadh, Hcfc1r1, Hk1, Hmgn1, Hmgn3, Hoga1, Hspa5, Hspb6, Iah1, Idh3g, Igfbp3, Igfbp5, Igsf11, Immt, Irak1, Jun,
Kank1, Kdelr1, Kiaa1191, Klf9, Lamp1, Lamtor2, Ldhb, Ldhd, LOC302085, LOC685548, Lrp2, Lrpap1, Ltbp4, Maf, Mbd3, Med25, Mgat3, Mgll, Micos10, Mpnd, Mpst, Mrfap1, Mrpl15, Mrps12, Mrps16,
Msl2, Myh9, Nat8f3, Ndrg1, Ndufaf8, Ndufs7, Nfib, Nherf1, Nipsnap1, Nit1, Nlgn2, Nme1, Nudt4, Osgin1, Oxa1l, Pabir1, Pah, Palm2akap2, Pcbp1, Pccb, Pck1, Pecr, Perp, Pgam1, Pgk1,
Pgrmc1, Plpp3, Pnpla2, Ppp2ca, Ppp2r1b, Prph, Prss8, Psmc5, Psmd2, Ptgds, PTHR1, Pts, Pttg1ip, Pxmp4, Pyroxd2, Rab11b, Rad23b, Rbpms2, Rere, Retsat, RGD1561181, RGD1564906, Rhot1, Rmnd5a, Rnf10,
Rnf19a, Rnf5, Rpl29, Rps20, Rraga, RT1-Da, Rtl8a, Scnm1, Sdcbp, Sdhb, Selenbp1, Sephs1, Serp1, Sf3b2, Sft2d1, Sft2d2, Slc17a5, Slc19a1, Slc22a1, Slc22a18, Slc22a2, Slc25a10, Slc25a3, Slc27a2, Slc29a3,
Slc37a4, Slc3a1, Slc3a2, Slc4a4, Slc6a8, Slc7a7, Smpd1, Snw1, Snx3, Snx5, Sparc, Spp2, Sptbn1, Srrm2, Srsf5, Stard7, Stat3, Dst, Sumo3, Sypl1, Tacr1, Taldo1, Tardbp, Tcea3, Thada,
Tln1, Tmem50b, Tns1, Tomm22, Tpcn1, Tpp1, Tprg1l, Tpt1, Trim28, Tsc22d1, Tspan3, Tubb4b, Txnip, Ube2z, Ufsp2, Upb1, Vdac2, Wbp2, Wdfy1, Wsb2, Xylb, Zeb1, Zfp36l1
